Organism: Homo sapiens
Source: Harmonizome dataset LINCS L1000 CMAP Signatures of Differentially Expressed Genes for Small Molecules
Set type: small molecule perturbation
Association: gene-small molecule associations by differential expression of gene following small molecule perturbation
Measurement: gene expression by L1000 assay

Increased expression (61):
- 1060P11.3
- ABLIM1 (actin binding LIM protein 1)
- ADGRG1 (adhesion G protein-coupled receptor G1)
- AHNAK (AHNAK nucleoprotein)
- ANXA4 (annexin A4)
- ASS1 (argininosuccinate synthase 1)
- BEX3 (brain expressed X-linked 3)
- C1orf115 (chromosome 1 open reading frame 115)
- CD99 (CD99 molecule (Xg blood group))
- CDH1 (cadherin 1)
- COL4A1 (collagen type IV alpha 1 chain)
- CRYAB (crystallin alpha B)
- CXCL14 (C-X-C motif chemokine ligand 14)
- DSP (desmoplakin)
- EFNA1 (ephrin A1)
- EGFL6 (EGF like domain multiple 6)
- ERBB2 (erb-b2 receptor tyrosine kinase 2)
- FNBP1 (formin binding protein 1)
- FOLR1 (folate receptor alpha)
- GADD45B (growth arrest and DNA damage inducible beta)
- GDPD5 (glycerophosphodiester phosphodiesterase domain containing 5)
- HMOX1 (heme oxygenase 1)
- HOXA5 (homeobox A5)
- HPGD (15-hydroxyprostaglandin dehydrogenase)
- IFI27 (interferon alpha inducible protein 27)
- IFI6 (interferon alpha inducible protein 6)
- IL32 (interleukin 32)
- ISG15 (ISG15 ubiquitin like modifier)
- JAK1 (Janus kinase 1)
- KLF4 (KLF transcription factor 4)
- KRT5 (keratin 5)
- LAMA3 (laminin subunit alpha 3)
- LOX (lysyl oxidase)
- LPL (lipoprotein lipase)
- MAP7 (microtubule associated protein 7)
- NDRG1 (N-myc downstream regulated 1)
- NUPR1 (nuclear protein 1, transcriptional regulator)
- PDCD4 (programmed cell death 4)
- PDZK1IP1 (PDZK1 interacting protein 1)
- PHYH (phytanoyl-CoA 2-hydroxylase)
- PRUNE2 (prune homolog 2 with BCH domain)
- PSMB8 (proteasome 20S subunit beta 8)
- PXDN (peroxidasin)
- RETREG1 (reticulophagy regulator 1)
- RHOC (ras homolog family member C)
- S100A10 (S100 calcium binding protein A10)
- SCD (stearoyl-CoA desaturase)
- SERPINA3 (serpin family A member 3)
- SERPINE1 (serpin family E member 1)
- SHTN1 (shootin 1)
- SIDT2 (SID1 transmembrane family member 2)
- SLC1A1 (solute carrier family 1 member 1)
- SLC26A3 (solute carrier family 26 member 3)
- SPINT2 (serine peptidase inhibitor, Kunitz type 2)
- SULT1A1 (sulfotransferase family 1A member 1)
- TAGLN2 (transgelin 2)
- TCEAL2 (transcription elongation factor A like 2)
- TRIM36 (tripartite motif containing 36)
- TTC39A (tetratricopeptide repeat domain 39A)
- TXNIP (thioredoxin interacting protein)
- UGDH (UDP-glucose 6-dehydrogenase)

Decreased expression (54):
SPINK5, PHLDA1, RGS2, DUSP4, TREM1, CEACAM1, HOPX, SLC38A1, RBPMS, CTNNAL1, CD24, SFRP1, IER3, IRS1, ABCC5, TFPI2, ENC1, CCND1, HGF, NT5E, ALDH3A1, ADAM28, ADRB2, TYMS, TMEM158,
CXCL8, KRT13, C7, MAPK13, DKK1, SPRY2, DUSP6, GOLT1B, PDE4B, NR4A2, ETV5, TSPAN5, AREG, PLK2, ETV1, EPHA2, TCF4, CXCL5, KLK11, MICB, DEFA4, NR2F1, KCNJ15, EREG, MUC5B,
GALNT14, DCBLD2, SPRR3, HP

Set: BRD-K05104363_PD-184352_A549_24_h_3.33_um
